Organism: Homo sapiens
Source: Enrichr library LINCS L1000 Chem Pert
Set type: genes differentially expressed after treatment with a drug or compound
Resource: https://clue.io/

Up-regulated or higher (77):
- CBLL1 (Cbl proto-oncogene like 1)
- TCERG1 (transcription elongation regulator 1)
- CCL25 (C-C motif chemokine ligand 25)
- DKK3 (dickkopf Wnt signaling pathway inhibitor 3)
- ATG12 (autophagy related 12)
- JUN (Jun proto-oncogene, AP-1 transcription factor subunit)
- FRMPD1 (FERM and PDZ domain containing 1)
- POLD4 (DNA polymerase delta 4, accessory subunit)
- TAF1D (TATA-box binding protein associated factor, RNA polymerase I subunit D)
- NEU2 (neuraminidase 2)
- C2CD5 (C2 calcium dependent domain containing 5)
- MNAT1 (MNAT1 component of CDK activating kinase)
- CD81 (CD81 molecule)
- ABI2 (abl interactor 2)
- AP3S2 (adaptor related protein complex 3 subunit sigma 2)
- ESR1 (estrogen receptor 1)
- CREB1 (cAMP responsive element binding protein 1)
- NFIB (nuclear factor I B)
- CACNG4 (calcium voltage-gated channel auxiliary subunit gamma 4)
- CTSS (cathepsin S)
- CDHR1 (cadherin related family member 1)
- SYNGR3 (synaptogyrin 3)
- ARID1A (AT-rich interaction domain 1A)
- F11R (F11 receptor)
- BNC2 (basonuclin zinc finger protein 2)
- SMC1A (structural maintenance of chromosomes 1A)
- GAPDH (glyceraldehyde-3-phosphate dehydrogenase)
- EIF1AX (eukaryotic translation initiation factor 1A X-linked)
- ALOX5AP (arachidonate 5-lipoxygenase activating protein)
- CAPRIN1 (cell cycle associated protein 1)
- FBXL12 (F-box and leucine rich repeat protein 12)
- CHRNA9 (cholinergic receptor nicotinic alpha 9 subunit)
- ALG8 (ALG8 alpha-1,3-glucosyltransferase)
- CORT (cortistatin)
- DRD1 (dopamine receptor D1)
- GPR22 (G protein-coupled receptor 22)
- CASKIN2 (CASK interacting protein 2)
- EDA (ectodysplasin A)
- USP6NL (USP6 N-terminal like)
- PRKAG2 (protein kinase AMP-activated non-catalytic subunit gamma 2)
- SMIM8 (small integral membrane protein 8)
- EP300 (EP300 lysine acetyltransferase)
- CHN2 (chimerin 2)
- F7 (coagulation factor VII)
- BMP3 (bone morphogenetic protein 3)
- CACNG5 (calcium voltage-gated channel auxiliary subunit gamma 5)
- HEMK1 (HemK methyltransferase 1, mitochondrial release factors N(5)-glutamine)
- CCND2 (cyclin D2)
- CLDN7 (claudin 7)
- GINS3 (GINS complex subunit 3)
- ABCA5 (ATP binding cassette subfamily A member 5)
- NOLC1 (nucleolar and coiled-body phosphoprotein 1)
- DDX18 (DEAD-box helicase 18)
- AGRN (agrin)
- AASS (aminoadipate-semialdehyde synthase)
- UBQLN2 (ubiquilin 2)
- NT5C (5', 3'-nucleotidase, cytosolic)
- PPARG (peroxisome proliferator activated receptor gamma)
- AQP1 (aquaporin 1 (Colton blood group))
- L1CAM (L1 cell adhesion molecule)
- CTF1 (cardiotrophin 1)
- EI24 (EI24 autophagy associated transmembrane protein)
- ERLIN1 (ER lipid raft associated 1)
- LSM14A (LSM14A mRNA processing body assembly factor)
- ADH5 (alcohol dehydrogenase 5 (class III), chi polypeptide)
- MAGI1 (membrane associated guanylate kinase, WW and PDZ domain containing 1)
- ASRGL1 (asparaginase and isoaspartyl peptidase 1)
- C5 (complement C5)
- NPM1 (nucleophosmin 1)
- CLN3 (CLN3 lysosomal/endosomal transmembrane protein, battenin)
- NRF1 (nuclear respiratory factor 1)
- ADGRE5 (adhesion G protein-coupled receptor E5)
- ANKRD12 (ankyrin repeat domain 12)
- CNOT6 (CCR4-NOT transcription complex subunit 6)
- HSD17B11 (hydroxysteroid 17-beta dehydrogenase 11)
- NPHP4 (nephrocystin 4)
- PTK2B (protein tyrosine kinase 2 beta)

Down-regulated or lower (42):
- OR7C1 (olfactory receptor family 7 subfamily C member 1)
- RECK (reversion inducing cysteine rich protein with kazal motifs)
- CMPK1 (cytidine/uridine monophosphate kinase 1)
- PAIP1 (poly(A) binding protein interacting protein 1)
- NUS1P3 (NUS1 pseudogene 3)
- MBNL1 (muscleblind like splicing regulator 1)
- INF2 (inverted formin 2)
- PDE4DIP (phosphodiesterase 4D interacting protein)
- ATP6V0A2 (ATPase H+ transporting V0 subunit a2)
- IGFALS (insulin like growth factor binding protein acid labile subunit)
- ATP2A3 (ATPase sarcoplasmic/endoplasmic reticulum Ca2+ transporting 3)
- GPAA1 (glycosylphosphatidylinositol anchor attachment 1)
- FRMD4A (FERM domain containing 4A)
- CDC42BPA (CDC42 binding protein kinase alpha)
- FEZ2 (fasciculation and elongation protein zeta 2)
- ITGA2B (integrin subunit alpha 2b)
- BCAT1 (branched chain amino acid transaminase 1)
- ARHGEF6 (Rac/Cdc42 guanine nucleotide exchange factor 6)
- OXCT1 (3-oxoacid CoA-transferase 1)
- SLC27A3 (solute carrier family 27 member 3)
- ZNF365 (zinc finger protein 365)
- ARHGDIB (Rho GDP dissociation inhibitor beta)
- KPNA6 (karyopherin subunit alpha 6)
- PRSS23 (serine protease 23)
- RBMS1 (RNA binding motif single stranded interacting protein 1)
- KIFBP (kinesin family binding protein)
- DDX27 (DEAD-box helicase 27)
- FPGS (folylpolyglutamate synthase)
- CASP1 (caspase 1)
- GSTM1 (glutathione S-transferase mu 1)
- CTNNA1 (catenin alpha 1)
- CD4 (CD4 molecule)
- SGF29 (SAGA complex associated factor 29)
- KIR3DL1 (killer cell immunoglobulin like receptor, three Ig domains and long cytoplasmic tail 1)
- IMPG1 (interphotoreceptor matrix proteoglycan 1)
- KCNJ12 (potassium inwardly rectifying channel subfamily J member 12)
- ITCH (itchy E3 ubiquitin protein ligase)
- ASMTL-AS1 (ASMTL antisense RNA 1)
- MTCL1 (microtubule crosslinking factor 1)
- MAPKAPK2 (MAPK activated protein kinase 2)
- BAMBI (BMP and activin membrane bound inhibitor)
- SNHG20 (small nucleolar RNA host gene 20)

Set: CPC006 LOVO 6H-BRD-K86574132-48.0
